Gene list: Azaribine-750 mg/kg in CMC-Rat-Heart-5d
Species: Rattus norvegicus
Database: Enrichr library DrugMatrix
Set type: genes differentially expressed in rat or human cells and tissues after a compound
Resource: https://ntp.niehs.nih.gov/drugmatrix/

Up-regulated or higher (294):
Aifm1, Gpha2, Rhot1, Tns1, Rgs5, Fyttd1, Tpm4, Psma6, Cyb5b, Fitm2, Armc10, Eif3a, Timm21, Hmga2, Ddx24, Slc7a12, Hbs1l, Hadhb, Atp5mc1, Rpl23, Tmed7, Tcf4, Gbe1, Hrk, Fhl2,
Auh, Rrp7a, Dst, Igfbp5, Adprhl1, Hadh, Ube2g1, Paics, Ndufa3, Sumo3, Ctnnal1, Pcbp1, Mxd4, Cdc42, Wls, Ubl3, Mtdh, Atp5po, Med1, Cavin1, Dusp2, Mkks, Abtb2, Hp, Clic2,
Glul, Pth2r, Plbd1, Rps8, Rnf10, Akap4, Thada, Nedd4, Echs1, Bmpr2, Wdr83os, Brd2, Ppp1r14c, Alb, Ldaf1, Cpne3, Aqp7, Gda, Trnt1, Fabp1, Sdhd, Efnb3, Gatad2a, Sdhb, Pola2,
Abcc1, Baat, Psmd4, Atp5f1a, Ndufaf8, Myo9b, Cavin3, Arrdc2, Plpp3, Hspa5, Mrpl43, Calm3, Hrg, Hccs, Nsmce1, Utp3, Ppp1r3c, Pdk4, Vdac2, Cct2, Cdk11bl1, Pcmtd2, Rpp14, Klf9, Adipor2,
C1qbp, Pln, Cd36, Hnrnpm, Anp32a, Palm2akap2, Cd48, Dnajc8, Fkbp1a, Camk2g, Podxl, Cpd, Rock2, Klf7, Pcyt1a, Apoo, Csde1, Ca3, Ndufa5, Ndufb11, Prpsap2, Tln2, Adprs, Cdc50a, Sarnp,
Ptpn11, Lrpprc, Timm23, Mgp, Inhbe, Acadvl, Uqcrh, Rraga, Pole4, Banf1, Txnip, Rps3a, Adora3, Sub1, S100b, Rpl6, Zfand6, Ndufb5, Srgn, Esd, Apoc1, Dcn, Cisd2, Slc25a4, Stat3,
Serpina3c, Slc6a18, Etf1, Galnt2, Gnao1, Apln, Ndufs2, Eef1g, Nexn, Bfar, Hal, Ppp3ca, Tacr1, Ccnd2, Mrpl15, Coq7, Rnf166, Rpl32, Pgap6, Pecr, Tfrc, Trim63, Prdx1, Depp1, Klf6,
Foxa3, Copz1, Tsc22d4, Cdh13, Tspan3, Dusp7, Mdh2, Ndufa10l1, Anapc11, Sod2, Wbp1l, Amfr, Hibadh, Ttn, Kcna2, Ppa1, Gatad2b, Msl2, Add3, Aldh6a1, Nrep, Etfb, Secisbp2l, Uba3, Suclg1,
Ube2b, Cldnd1, Cyp26b1, Msi2, Ndufb7, Gpr21, Park7, Atp1b1, Tmem147, Clpx, Ankmy2, Mrpl45, Cox14, Slc7a9, Apoa2, Tmod3, Kmt5c, Rab8b, Gpcpd1, Fam162a, Desi2, Srsf5, Phb2, Olr1, Ints13,
Id2, Coa5, LOC100910558, Psmd2, Irx4, Rbpms2, Nf1, Psmd6, Map3k12, Lgals1, Trappc5, Fh, Hspb6, Vdac3, Rbbp7, Ube2j2, Timm17a, Sfr1, Ehd4, Tmem126a, Adsl, Clcn1, Tmed10, Eef1b2, Nptxr,
Cox8b, Scn7a, Daam1, Mcrip2, Arhgef12, Lmod2, Map2k1, Nfib, Snw1, Acat1, Gc, Cisd1, Ybx1, Magt1, Tcea3, Acsl1, Cxxc5, Psma4, Rxrg, Vamp2, Txlnb, Ccnt2, Atp6v1c1, Lman1, Zdhhc20,
Qki, Mrpl18, Prkaa2, Sertad2, Il6st, Mef2a, Rrad, Tob2, Dapk1, Pts, Atp5f1c, Pum1, Sgcb, Bach1, Ddx6, Oxr1, Pacc1, Trex1, Rarres2

Down-regulated or lower (306):
Psmc4 Macroh2a1 Pdlim3 Fos Myh11 Ap1s2 Hspa8 Ccdc80 Acadl Acadm Gpx3 Cox5a Srsf11 Id3 Cd74 Hrc Ppp1cb Nlgn2 Isca1 Cstb Hspb8 Ttc1 Snx3 Selenow Mybpc3
Csrp1 Selenof Ubr7 Ndufb8 Micos10 Tspan12 Ckm Arhgap21 Dhrs11 Xirp1 Mpst Id1 Phospho1 Cdkn1a Plekhf1 Mbd3 Retsat Tmem38a Pgk1 Pgp Bola3 LOC100125365 Slc12a7 Kmt2b Rhoa
Pcsk6 Card19 Plec Pabir1 Pdk1 Mtus1 Btg2 Adamtsl4 Shank3 Copa Tarbp2 Map1a Tnni3 Mlip Cbx6 Pdk2 Col4a1 Myl3 Plat Atf3 Chkb Mmp15 Tppp3 Fhl1 Sparc
Kcnt1 Nnt Immt Nr1h2 Rps19 Gpc1 Tpm1 Sccpdh Smad5 Ndufb10 Tuba1b Tnni3k Npc2 Samm50 Alas1 Alpk3 Sorbs2 RGD1561181 Ndfip1 Cox7b Trim72 Psmb7 Calm2 Gclm Smpd1
Git1 Rpl10 Myh9 Nme2 Smim7 Mrps24 Chchd4 Gstp1 Bckdk Tmem223 Hcfc1r1 Ywhah Pnrc1 Plcd1 Penk Eln Prph Strn4 Eef2 Sptbn1 Cidea Vegfb Rack1 Scp2 Tmem14c
Ccni Ldha Ndufaf3 Copb2 Lamb2 Cox10 Actn2 Mmp2 Cdipt Mfn2 Marchf6 Rexo2 Rela Tpd52l1 Sparcl1 Sorbs1 Itgb1bp2 Ppp1r9b Tnnt2 Fam76a Nptn Sln Pmpca Rtl8a Man1c1
Ctbp1 Tln1 Ubr4 Nek7 Txndc12 Sox18 Idh3g Rnf19a Ndrg4 Hprt1 Wbp2 Arl6ip5 Mfge8 Fabp4 Kgd4 Glod5 Wdr12 Clu Atp6v1h Ucp2 Dhrs7c Vim Eif4a1 Popdc2 Tpt1
Slc25a3 Sugp2 Nploc4 Pttg1ip Nek9 Macrod1 Ptp4a3 Inpp5a Pnpla2 Araf Atp5mc2 Cpt2 Ppfibp1 G3bp2 Akr1a1 Lum Csrp3 Urgcp Akt2 Mlycd Zfp36l1 Babam2 Hspe1 Acads Bri3
Dock9 Acta1 Pfdn1 Wsb2 Bsg Atp5f1d Lamp1 Ltbp4 Anxa5 Chst10 Dsp Sltm Fundc1 Ip6k1 Tyrobp Ldhb Myadm Ivd Sulf2 Slc6a8 Cryab Rps15 Pde4dip Cox6a2 Atp5pb
Rbm39 Emc10 Strip1 Selenop Kdelr1 Chchd3 Rps6 Akr1b1 Arap1 Slc48a1 Htra1 Smtn Hk1 Dusp3 Mrpl28 Rab11a Txndc15 Atp5mc3 Phldb1 S100a1 Scn1b Phpt1 Psmd12 Fbl Ola1
Cs Cops6 Maf1 Plk2 Slpi Nr0b2 Spink8 Mavs Psmc5 Mknk1 Ndufv2 Obscn Mrps7 Cdv3l1 Tnfrsf12a Tubb4b Ehd2 Jtb Fam111a Tbc1d9b Ibsp Med25 Mmrn2 Lmcd1 Ldhal1
Hmgb1 Acta2 Fth1 Ghdc Pklr Mpc1 Ccdc141 Pmp22 Pkdcc Urod Tmcc2 Uqcrc2 Snx33 Uqcc2 Crat Ccn2 Slain2 Slc4a3 Alas2 Dpp7 Ccng1 Kiaa1191 Btf3 Dlc1 Hspb7
Polr2f Bzw2 S100a4 Cops4 Akt1 Rab11fip5
